Set: 3d PML
Species: Rattus norvegicus
Database: Enrichr library TG GATES 2020
Set type: genes differentially expressed in rat or human cells and tissues after a compound
Resource: https://toxico.nibiohn.go.jp/english/

Genes (166):
Acyp2, Adh7, Ahctf1, Aif1, Akap8l, Akr7a3, Alg11, Anxa3, Ap1s2, Apob, Arhgap11a, Arl11, Arl6ip1, Aspm, Avp, Bace2, Bub1b, C13h1orf53, C8h11orf71, Cachd1, Cacnb2, Camk2d, Casp7, Ccer2, Ccl5,
Ccn2, Ccna2, Ccnb1, Ccnb2, Cd300a, Cd38, Cdc20, Cdca3, Cdca5l1, Cdca8, Cdkn3, Cenpf, Ces1d, CGCT, Chmp4c, Cks2, Clec4a3, Cmtm6, Cnga3, Cpsf6, CRXOS, Csnk1d, Cthrc1, Cxcl1, Cyp3a18,
Cytip, Dbndd1, Dctpp1, Dimt1, Dipk1a, Dlgap5, Dspp, Dvl3, Ect2, Ednra, Efs, Egr1, Erg28, Fabp12, Fam43a, Fcgr3a, Fgl1, Flnc, Fxyd2, Gadl1, Gde1, Gls, GM4961, Gpr146, Gpx2,
Gzma, H2az1, Hao2, Hck, Hmmr, Hopx, IFI211, Ifi44l, Igfbp2, Igll2, Igsf6, Il15, Il1r1, Il2rg, Jag2, Jpt1, Katnbl1, Kctd17, Kif11, Kif20a, Kif22, Kifc1, Knstrn, Lcn2, Cdk1,
Micu3, Mrpl47, Mrpl50, Ms4a6a, Mt2, Mtmr7, Neu2, Cbfb, Nr1d1, Nr1d2, Nrbp2, Nrep, Nsun4, Nupr1, Nusap1, Omd, Pde4b, Pgam2, Pla1a, Plau, Plet1, Plscr1, Pomk, Popdc2, Ppp1r3d,
Prcp, Prkab1, Prlh, Prlr, Prune2, Ptpro, Rab30, Rhbdf1, Rtn4r, S100a8, S100a9, S100g, Sapcd2, Serpina7, Sez6, Slc16a10, Slc25a32, Slc6a2, Slc6a4, Slc6a6, Smarca2, Snx16, Sox4, Spata1, Stac3,
Syap1, Tamm41, Thoc2, Tmem252, Tnfsf13, Top2a, Ttc8, Ube2c, Ube2s, Ube4b, Ugt2b34l1, Vps33a, Zdhhc23, Zfp648, Zrsr2, Zscan26
